LJP006 HS578T 24H-afatinib-10
Homo sapiens, Enrichr library LINCS L1000 Chem Pert

Set type: genes differentially expressed after treatment with a drug or compound
Resource: https://clue.io/

Up-regulated or higher (130):
ABHD4, ACAT2, ADAM28, ADGRG2, ADRB2, AMDHD2, ANK2, ARG2, ASS1, ATP6V1C1, BPIFA1, CA12, CALML4, CD9, CHAC1, CHEK2, CHI3L1, CKS2, CRABP1, CTSK, CXCL1, CXCL3, DACH1, DDC, DDIT3,
DENND1B, DNAJB1, DUSP3, DYRK3, EBP, ECHDC2, ENO2, ERG28, ESRP1, EVI2A, EVI2B, F13A1, FADS1, FBXO2, FDFT1, FGL2, FRZB, FTH1, GATA3, GDF15, GNPDA1, GPC3, GPER1, GPM6B, GPNMB,
GULP1, H2BC12, H2BC12L, H2BC5, H2BC8, HEXB, HMGCR, HMGCS1, HMOX1, HOXC6, HOXD1, HS1BP3, HSD17B7, HSPA1A, HSPA2, HSPA6, HSPH1, HTATIP2, IDI1, IFT27, IL6R, INSIG1, KCTD12, KLHL24, KLK10,
LDLR, MCOLN1, MCTP1, METRN, MICB, MME, MS4A6A, MSMO1, MXI1, NEU1, NMRK1, NPC1, NPC2, NPTX2, NUPR1, PCSK1N, PHYH, PIK3R3, PIR, PNP, PPM1A, PRUNE2, RAB29, RAB32, RGS2,
RRAGD, RXYLT1, SCD, SCPEP1, SDCBP, SERPINB5, SERPINF1, SFN, SLC35F2, SLC3A2, SMIM7, SPINK1, SPINT2, SPON2, SPR, SQLE, SRD5A1, STEAP1, STX3, TDO2, TMEM97, TPP1, TRIB3, TRIM29, TSC22D3,
TYRP1, WBP2, WT1, XPOT, YPEL5

Down-regulated or lower (154):
EREG, TM4SF1, IFITM2, LGALS3BP, IFRD2, TAGLN2, ANOS1, ASCC3, CAV2, FIS1, NDUFC2, LIMCH1, EIF4G1, CRIM1, ALDH18A1, RFTN1, ENO1, CTSZ, COL5A1, TNS1, COL1A2, MYCBP, AMOTL2, SYNCRIP, BNIP3,
STK25, CEMIP2, TMEM47, EHD1, ANXA3, CIRBP, GBE1, COL3A1, KRT7, ASPH, COL4A2, CLU, PBX1, CCR7, WWTR1, SERPINE1, TRIP6, MT1H, FHL2, BASP1, FBN1, MRPL20, PAICS, MT1E, GLIPR1,
SMAD3, CDH2, SKIC2, CAV1, DPYSL3, F3, PSD3, MCM2, MT1X, BEX1, SDC2, PXDN, MYH10, PHACTR2, PDGFC, SPARC, PLS3, MET, AZGP1, IFITM3, ARF4, LRRN3, IFITM1, CEACAM6, GBP1,
CAVIN2, LOXL1, MEIS3P1, GSTM3, TPM2, PLOD2, GOLT1B, STOM, YME1L1, TRIM22, BST2, FLNA, MT1G, LSM5, SH3BP4, TCF4, CXCL14, POLR2L, CD24, AKAP12, CTPS1, RIN2, IGFBP3, CFH, PNMA2,
EIF5A, SRSF1, PALLD, ITGAV, TPM1, HLA-B, LRRC17, SPTBN1, MARCKS, NNT, ATP1B1, CD59, ARID5B, SLC1A1, FBN2, GSTP1, TNC, THBS1, FILIP1L, CCN1, TNFRSF11B, WDR1, WNT5A, CYTL1, TFDP1,
SRM, TAGLN, CCN2, KANK1, PRSS23, CKAP4, SERBP1, TACSTD2, TGFB2, IFI44L, SEPTIN2, CALD1, CD164, OXTR, FHL1, CNN3, ARHGDIB, ARHGAP29, TIMP3, INHBA, ALDH1A1, MT1F, ACOT9, TIPARP, SERPINE2,
MT1HL1, CSGALNACT1, GADD45B, EFEMP1
